Organism: Homo sapiens
Source: Enrichr library LINCS L1000 Chem Pert
Set type: genes differentially expressed after treatment with a drug or compound
Resource: https://clue.io/

Up-regulated or higher (112):
- GUCY1B1 (guanylate cyclase 1 soluble subunit beta 1)
- PTPN21 (protein tyrosine phosphatase non-receptor type 21)
- NR3C1 (nuclear receptor subfamily 3 group C member 1)
- FTSJ1 (FtsJ RNA 2'-O-methyltransferase 1)
- COPS7B (COP9 signalosome subunit 7B)
- APBB2 (amyloid beta precursor protein binding family B member 2)
- CRISP1 (cysteine rich secretory protein 1)
- ABCC6 (ATP binding cassette subfamily C member 6)
- CDADC1 (cytidine and dCMP deaminase domain containing 1)
- CAT (catalase)
- EIF4EBP1 (eukaryotic translation initiation factor 4E binding protein 1)
- WNT7A (Wnt family member 7A)
- TMEM97 (transmembrane protein 97)
- EPS8L1 (EPS8 signaling adaptor L1)
- ABCC8 (ATP binding cassette subfamily C member 8)
- ABCC3 (ATP binding cassette subfamily C member 3)
- REEP4 (receptor accessory protein 4)
- EHD3 (EH domain containing 3)
- COPS8 (COP9 signalosome subunit 8)
- ASMTL (acetylserotonin O-methyltransferase like)
- ACAT2 (acetyl-CoA acetyltransferase 2)
- PLXNA1 (plexin A1)
- CDC14B (cell division cycle 14B)
- BBIP1 (BBSome interacting protein 1)
- NR2F6 (nuclear receptor subfamily 2 group F member 6)
- IL27RA (interleukin 27 receptor subunit alpha)
- KPNB1 (karyopherin subunit beta 1)
- NPBWR2 (neuropeptides B and W receptor 2)
- RETREG2 (reticulophagy regulator family member 2)
- ITGA5 (integrin subunit alpha 5)
- FNDC4 (fibronectin type III domain containing 4)
- CD163 (CD163 molecule)
- COL18A1 (collagen type XVIII alpha 1 chain)
- GHRHR (growth hormone releasing hormone receptor)
- DPT (dermatopontin)
- DBR1 (debranching RNA lariats 1)
- ST6GALNAC2 (ST6 N-acetylgalactosaminide alpha-2,6-sialyltransferase 2)
- CTBP2 (C-terminal binding protein 2)
- ATP6V0E1 (ATPase H+ transporting V0 subunit e1)
- AKAP1 (A-kinase anchoring protein 1)
- BRF1 (BRF1 general transcription factor IIIB subunit)
- EN1 (engrailed homeobox 1)
- RFNG (RFNG O-fucosylpeptide 3-beta-N-acetylglucosaminyltransferase)
- TMEM230 (transmembrane protein 230)
- ACSL1 (acyl-CoA synthetase long chain family member 1)
- ADAMTS8 (ADAM metallopeptidase with thrombospondin type 1 motif 8)
- KNOP1 (lysine rich nucleolar protein 1)
- HLA-DRA (major histocompatibility complex, class II, DR alpha)
- ARHGEF6 (Rac/Cdc42 guanine nucleotide exchange factor 6)
- KIT (KIT proto-oncogene, receptor tyrosine kinase)
- CMAS (cytidine monophosphate N-acetylneuraminic acid synthetase)
- TMPO (thymopoietin)
- ATRX (ATRX chromatin remodeler)
- MIR9-1HG (MIR9-1 host gene)
- CSH1 (chorionic somatomammotropin hormone 1)
- MRPL12 (mitochondrial ribosomal protein L12)
- PMPCA (peptidase, mitochondrial processing subunit alpha)
- DPY19L2P2 (DPY19L2 pseudogene 2)
- ADI1 (acireductone dioxygenase 1)
- AKAP13 (A-kinase anchoring protein 13)
- RARB (retinoic acid receptor beta)
- PIK3R4 (phosphoinositide-3-kinase regulatory subunit 4)
- EDA2R (ectodysplasin A2 receptor)
- PMP22 (peripheral myelin protein 22)
- PLXND1 (plexin D1)
- C5 (complement C5)
- CANT1 (calcium activated nucleotidase 1)
- AKAP10 (A-kinase anchoring protein 10)
- APAF1 (apoptotic peptidase activating factor 1)
- FBXO11 (F-box protein 11)
- HADHA (hydroxyacyl-CoA dehydrogenase trifunctional multienzyme complex subunit alpha)
- WWC2 (WW and C2 domain containing 2)
- ATXN1 (ataxin 1)
- GULP1 (GULP PTB domain containing engulfment adaptor 1)
- ST3GAL6 (ST3 beta-galactoside alpha-2,3-sialyltransferase 6)
- CEP85 (centrosomal protein 85)
- CTNNA1 (catenin alpha 1)
- CRY2 (cryptochrome circadian regulator 2)
- CMPK1 (cytidine/uridine monophosphate kinase 1)
- GOLGA1 (golgin A1)
- FASTKD1 (FASTK mitochondrial RNA regulator 1)
- RPL18 (ribosomal protein L18)
- NUP160 (nucleoporin 160)
- ANK2 (ankyrin 2)
- PNLIPRP2 (pancreatic lipase related protein 2 (gene/pseudogene))
- ANXA11 (annexin A11)
- DKK3 (dickkopf Wnt signaling pathway inhibitor 3)
- DAG1 (dystroglycan 1)
- ARHGAP35 (Rho GTPase activating protein 35)
- ABCE1 (ATP binding cassette subfamily E member 1)
- NUP188 (nucleoporin 188)
- PLS1 (plastin 1)
- KIR3DL1 (killer cell immunoglobulin like receptor, three Ig domains and long cytoplasmic tail 1)
- BRCA1 (BRCA1 DNA repair associated)
- IMPG1 (interphotoreceptor matrix proteoglycan 1)
- DNPH1 (2'-deoxynucleoside 5'-phosphate N-hydrolase 1)
- RPA1 (replication protein A1)
- RREB1 (ras responsive element binding protein 1)
- SKIC2 (SKI2 subunit of superkiller complex)
- APMAP (adipocyte plasma membrane associated protein)
- AMDHD2 (amidohydrolase domain containing 2)
- CD7 (CD7 molecule)
- ENPP1 (ectonucleotide pyrophosphatase/phosphodiesterase 1)
- MIF (macrophage migration inhibitory factor)
- ATN1 (atrophin 1)
- ITGB3 (integrin subunit beta 3)
- CREM (cAMP responsive element modulator)
- NPEPL1 (aminopeptidase like 1)
- ITSN1 (intersectin 1)
- EPS8 (EGFR pathway substrate 8, signaling adaptor)
- CREBL2 (cAMP responsive element binding protein like 2)
- IQGAP1 (IQ motif containing GTPase activating protein 1)

Down-regulated or lower (42):
AASDHPPT, ADAMTS6, ADD3, ADSL, ALMS1, ATF5, CBS, CDC45, CHRNA6, CLCA1, CR2, CSNK2A2, CYP2A7P1, DENND2D, ERAP1, FAM168A, GAPDH, GATA1, HK1, ITM2B, KIF5B, MAPRE3, MYL9, NPAS2, NR4A2,
PDE4DIP, PIK3C2B, PLK1, PRDM4, PTMA, RAB27A, SHB, TP53BP2, TPM1, ZNF783, ZNF787, ZNF79, ZNHIT2, ZNHIT3, ZNHIT6, ZSCAN12, ZYX

Set: CPC013 SKB 24H-s1053-10.0
